Gene set: GRK3
Species: Homo sapiens
Database: Harmonizome dataset LINCS L1000 CMAP CRISPR Knockout Consensus Signatures
Link: https://ncbi.nlm.nih.gov/gene/157
Set type: gene perturbation
Association: gene-gene associations by differential expression of gene A following perturbation of gene B
Measurement: gene expression by L1000 assay

Increased expression (250):
PCNA BANK1 S100A12 CDC20 CSTA BLTP2 CDH1 SLC25A46 RAB25 GUCY2C ENC1 BIRC3 PRKAR2B GINS1 CKS2 CLC S100P LTF RPIA RASSF2 HAL EHF SPINT2 WT1 KLK10
KLK6 CCR7 PPBP MMP9 LY75 CTBP2 BCL2A1 MS4A1 LGALS2 CDCA4 CA2 ACTN1 DLGAP5 SLC25A13 TYMS CEACAM8 MS4A3 MYBL1 CAMK2N1 EREG BASP1 TIMM9 MRS2 CXCL13 HMGB2
CRISP3 BPHL LTBP1 MGAM CRIP1 FBXO21 STEAP1 NLRP2 PRPF4 GREB1 DEFA4 ACP3 LYPLA1 ENPP2 EAF2 TACSTD2 LMNB1 ANP32E TNFSF13B RARRES1 RAB11FIP1 SFRP1 TOX3 CCNA2 PRTN3
ANXA3 ARG1 CEACAM6 SRC SLC44A4 FBXO5 DEGS1 HS3ST1 MARCKS IGFBP2 FCN1 SDHAF3 NPR3 HSD11B1 RNF167 GALNT3 MNDA SERPINB9 EZR TMEM63A SLC27A2 CENPF EPCAM IGFBP5 PSIP1
FGFR3 TFF1 KRT81 PBX1 MMP8 PTGES RRM2 F2RL1 CCL19 TRAF4 CLEC11A IVNS1ABP ARID4A OLFM4 PBK HOXB6 ADAM28 PIP5K1B NFKB2 TMEM106B RNF144A UGCG KLK8 MAD2L1 NQO2
GCA VANGL1 PDP1 AMIGO2 ENO2 RNASE2 GLRX5 SPAG1 DRC9 SEPHS1 RBBP8 NUSAP1 ZSCAN18 SORD POLE2 AMD1 MCM6 PLGRKT CANT1 PYGB TIPRL TCN1 RBL2 BST1 CSF2RB
S100A9 PSPH UBE2C CSRP3 AHSP RAD23B LLGL2 PON2 PCTP GRB7 NUDT15 NTS HMMR TOMM20 GCH1 GALC RPS6KA5 FERMT1 PCGF2 DCXR ELANE C9orf40 ITGB3 NT5E CRNKL1
BPI TOR3A CTSH RFC3 PKP2 TCF21 CDKN3 CXCL3 ANO1 HSDL2 RFK PLS1 COLEC11 MARCKSL1 CCNE2 GALNT11 ABCC4 CRYL1 TMEM106C ZNF124 MKI67 TMEM38B MMP12 PEX6 CR2
RPS4Y1 RACGAP1 RPS26 LIG1 SPAG5 GALNT10 NAAA SHCBP1 CEP55 ALCAM RLIG1 ID4 NIP7 CPOX CYP4F3 SH3YL1 ALDH5A1 C1QBP MAVS KIF14 RAP2A MPO HBD RBM47 OAT
FBXW2 G3BP1 NVL DIRAS3 SELL MLPH RESF1 HELLS PDZD8 B4GALT4 REL NXT1 CXCL9 MYB DBF4 TRIB2 RAB33A PADI4 PNMA8A IMPDH2 HEATR3 SLC39A4 PPP3CA TTK IGFBP4

Decreased expression (250):
GNAS, SPINK1, RTN2, CFB, TM4SF1, AKR1C2, ASS1, ASPN, AGT, NNMT, ORM1, PLA2G2A, A2M, GPC3, DIPK1A, AKR1C1, FGG, SPRY1, EFNA1, MGLL, LUM, FHL1, TXNDC9, HSPA1A, POLR2D,
RGS5, ACTC1, RHOBTB3, F3, PCMTD2, LCP1, ISG20, FGA, POSTN, C3, CXCL14, IFITM3, MPPED2, THBS4, MEOX2, SOX11, HMOX1, CHAC1, TTR, PIEZO2, CHI3L1, ANKRD10, PPP1R3C, EGFL6, APOD,
IKBKE, CXCL8, PCSK1, ABLIM3, SERPINA3, DCN, NEFM, LIMCH1, AK1, ATP9A, DOK5, GOLGA8A, AZGP1, FGB, EIF5B, OXA1L, CES1, ARMCX3, CRYAB, RNPS1, THBS2, CYP4B1, PEG10, TFPI, GRIA2,
FN1, ADGRF5, TGM2, TENT5A, GBP2, CAVIN3, PLXND1, PDE4DIP, PXDN, PDZD2, IL6, MN1, LOC283683, DYNLL1, SERPINF1, FABP4, APOH, REEP1, SH3BGRL3, EEF1A2, PCOLCE, OAS1, STMN2, TNNC1, SPOCK1,
FAM110B, CLEC2B, SCAND1, RET, FBLN1, CRABP1, TGFBI, PGGHG, MECOM, ITGA7, BTF3P11, SLC2A6, NRCAM, DEPP1, ALB, ABCB1, ELN, LPIN1, MAN2A1, TAC1, MARCHF6, FKBP11, SLC2A5, ATF3, CHRNA1,
XYLT1, TENM3, L1CAM, RHBDF1, TCTA, TUBB2B, FLT1, EPB41L3, CTDSP2, TWIST1, FADS3, MAGEA3, KRT17, SOWAHC, MT1E, MMP2, FXYD5, PELI1, ARHGEF40, ABHD3, CCL20, PLS3, ORMDL2, EXT1, CFH,
AQP3, APOB, NAPA, OS9, PMP22, TNNI2, GAREM1, HBP1, RAP1GAP, BGN, ADRM1, TGFBR3, PTPRM, TMT1A, NDUFAF3, SSR4, DNAJC12, MFAP4, POLR2E, MFGE8, CYB5R2, COL9A3, KCNS3, ADAM12, TNFRSF1A,
SFRP4, GAL, IFI44L, RGS1, EGR1, NIT1, PDE4A, WDR19, ADH1B, TTN, SORBS1, LPAR6, IFI44, DDIT3, DCHS1, TIMP3, IFIT1, BIN1, INHBA, SDC2, BHMT2, SLC17A9, CEL, RELN, TRPS1,
C4BPA, ZMYM2, GPATCH8, MCM2, SLIT2, RPS6KA3, CLIP3, CD99, PLPPR4, P3H2, TBC1D1, EHHADH, GNG11, ZIC1, TLE5, MFAP5, SDHA, RGS16, TMEM140, MAF, CD34, ATP1A2, KLHL41, PMAIP1, LOX,
MYL11, MAN1A1, PARP4, S100A2, EMP1, ACP2, IGF2R, DYNC1LI2, SMARCC2, PAN2, SEPTIN10, SEZ6L2, TSPAN7, ADIPOQ, DYRK2, CIDEC, AKR1B10, KRT14, RARRES2, TUBA4A, DUSP2, RTN1, IFI16, PLIN1, OLFML2A
